Organism: Homo sapiens
Source: Harmonizome dataset LINCS L1000 CMAP Signatures of Differentially Expressed Genes for Small Molecules
Set type: small molecule perturbation
Association: gene-small molecule associations by differential expression of gene following small molecule perturbation
Measurement: gene expression by L1000 assay

Increased expression (85):
IFRD1, DMD, TRIB3, DDIT4, GATA3, PMP22, KRT14, 1060P11.3, ATF3, EAPP, GPER1, SORBS2, PROM1, PLS3, CALCOCO2, TUFT1, AZGP1, IL1R2, DNAJB1, NFIL3, ATF4, APOBEC3B, MT1M, XYLT1, P4HA2,
DNAJB4, DSP, GARS1, COBL, ITM2A, PCK2, CADM1, TSC22D3, HEPH, GRB10, IER5, SPOCK1, MYO1B, KLF4, SMARCA2, TBX3, XBP1, PMAIP1, CD69, XPOT, HERPUD1, PDE4DIP, MAP7, ASNS, S100P,
PPP1R15A, MAP1LC3B, SH3YL1, TPD52, CRYAB, BTG3, LYST, CHORDC1, ISG20, GAREM1, LHFPL2, BAG3, SIK1, HSPH1, IGL, CASP7, SLC1A4, DDIT3, HTATIP2, DNAJB2, NMRK1, CHAC1, ELF5, DUSP1, CD55,
IRS2, PELI1, HSPA6, MAFF, BTG1, SLC3A2, TFF3, HSPA8, HMOX1, HSPA1A

Decreased expression (31):
CKB, CD24, NUP85, ELK3, TIMP1, F2R, SMARCA1, LRRC17, KRT4, CFI, RASSF2, MEIS2, TFPI2, PEG10, SCNN1A, NPY, MARCKS, CCL2, CDC20, SEPTIN2, ALDH3A1, KPNA2, NRIP1, CCND1, CCNA2,
JPT1, RPL10, ALDH1A3, SST, ID2, WT1

Gene list: BRD-K28366633_-666_A549_6.0_h_10.0_um
